# CPC014 VCAP 6H-BRD-K69852452-10.0

Organism: Homo sapiens
Source: Enrichr library LINCS L1000 Chem Pert
Set type: genes differentially expressed after treatment with a drug or compound
Resource: https://clue.io/

Up-regulated or higher (185):
AASS ABCD3 ADAMTS7 ADAP2 ADD3 ADH5 AHCYL2 AK2 AKAP8L AKR1B1 AKR7A2 ALDOB AMACR AMDHD2 AMZ2 ANKRD36BP2 AP2S1 APBA1 APOE APPBP2 ARHGAP28 ARHGAP33 ARHGAP35 ARHGEF3 ARID1A
ARIH1 ASIC2 ATG4B ATP11A ATP5MJ ATXN2L AURKA BAIAP2 BAP1 BBX BCAP29 BCLAF1 BHLHE40 BSPRY BTBD2 BTD BTN2A2 C11orf71 C1orf35 C1QA C1QB C2CD5 C5 CA12 CA4
CACNG4 CACNG5 CALM3 CALU CCDC59 CCL25 CCR9 CD44 CDC40 CDHR1 CDKN1C CEACAM7 CELF3 CENPC CEP170 CEP97 CETN1 CHMP6 CHRDL1 CLEC16A CLOCK COL11A2 COPZ2 CYLD DBH
DICER1 DUSP5 EDA EHMT1 EIF2B3 EML3 EN1 EPOR EPS8L1 ERLIN1 ESR1 FAM149B1 FBL FGF5 FN1 FNBP1 FOXC2 GHR GHRHR GJB3 GLP2R GNB5 GOLGA1 GPD2 GPR107
GPR22 GRN GTF2H3 HDAC6 HEMK1 HEY1 HK2 HLF HNF4G HNRNPA3 HNRNPAB HSP90B1 HSPH1 HTR5A HTRA1 ICAM3 IL17RC IQGAP1 ITM2B ITPR1 KIF18B KLHL21 LAP3 MAGEB2 MAP3K7
MELK MYOZ2 NABP1 NOP16 NOTCH1 NOX4 NPEPL1 NPRL3 NPY NQO2 NREP OR10H2 P4HTM PAGR1 PHGDH PKLR PLXDC1 PLXNA1 PODXL POLG2 PRCP PTK2B PTPN22 RBFOX1 RBM15B
RBM48 REEP4 REG1CP RFC2 RFPL2 RFX1 RIMS2 RITA1 RPA1 RPL18 RREB1 SGCB SH3BP5 SIRT3 SKIC2 SLC27A3 SLC30A10 SLC38A7 SMYD3 SPAG7 SPINK2 SRPK3 STUM STX1A TADA3
TAF4 TEX41 TMEM97 TRIM13 UBE3B WASHC3 WNT7A WSB2 ZC3H7B ZNF586

Down-regulated or lower (34):
AP3S2, ATP8B2, BABAM2, CAPNS1, CASP3, CCDC33, CCDC40, CD24, CD86, CDC25C, CHD3, COPB2, CRLF1, DCP1A, DCPS, DSP, DUSP1, ELK4, ETF1, FZR1, GATA2, HBS1L, IFT122, JADE2, LILRA2,
MAPKAPK2, MTCL1, NPEPL1, NPR2, NRCAM, PLEKHH3, RECK, SLC25A14, SPATA6
